CPC010 HCC515 6H-BRD-K99633092-10.0
Homo sapiens, Enrichr library LINCS L1000 Chem Pert

Set type: genes differentially expressed after treatment with a drug or compound
Resource: https://clue.io/

Up-regulated or higher (71):
- DHPS (deoxyhypusine synthase)
- SQOR (sulfide quinone oxidoreductase)
- PTK2B (protein tyrosine kinase 2 beta)
- ACVR2B (activin A receptor type 2B)
- MAP2K5 (mitogen-activated protein kinase kinase 5)
- RER1 (retention in endoplasmic reticulum sorting receptor 1)
- HSPH1 (heat shock protein family H (Hsp110) member 1)
- BTK (Bruton tyrosine kinase)
- TMCO1 (transmembrane and coiled-coil domains 1)
- FOXG1 (forkhead box G1)
- DICER1 (dicer 1, ribonuclease III)
- ACO2 (aconitase 2)
- MPC2 (mitochondrial pyruvate carrier 2)
- JPT2 (Jupiter microtubule associated homolog 2)
- GARRE1 (granule associated Rac and RHOG effector 1)
- PCGF2 (polycomb group ring finger 2)
- HOXD1 (homeobox D1)
- EPS15 (epidermal growth factor receptor pathway substrate 15)
- ITPR1 (inositol 1,4,5-trisphosphate receptor type 1)
- RNF167 (ring finger protein 167)
- UTP14A (UTP14A small subunit processome component)
- SLC35A1 (solute carrier family 35 member A1)
- ATP2B2 (ATPase plasma membrane Ca2+ transporting 2)
- CHRNA3 (cholinergic receptor nicotinic alpha 3 subunit)
- CDC42 (cell division cycle 42)
- MELK (maternal embryonic leucine zipper kinase)
- AP2S1 (adaptor related protein complex 2 subunit sigma 1)
- CCR9 (C-C motif chemokine receptor 9)
- ACVRL1 (activin A receptor like type 1)
- HSP90B1 (heat shock protein 90 beta family member 1)
- HCG26 (HLA complex group 26)
- SYK (spleen associated tyrosine kinase)
- CAMSAP1 (calmodulin regulated spectrin associated protein 1)
- HNF4G (hepatocyte nuclear factor 4 gamma)
- IGHM (immunoglobulin heavy constant mu)
- COPZ2 (coat protein complex I subunit zeta 2)
- HADH (hydroxyacyl-CoA dehydrogenase)
- HOMER2 (homer scaffold protein 2)
- ESR1 (estrogen receptor 1)
- FOXC2 (forkhead box C2)
- DUSP7 (dual specificity phosphatase 7)
- TBC1D9B (TBC1 domain family member 9B)
- SORBS3 (sorbin and SH3 domain containing 3)
- KIF5C (kinesin family member 5C)
- AQP1 (aquaporin 1 (Colton blood group))
- SOX11 (SRY-box transcription factor 11)
- TMEM97 (transmembrane protein 97)
- BATF (basic leucine zipper ATF-like transcription factor)
- ART1 (ADP-ribosyltransferase 1)
- DYNLT1 (dynein light chain Tctex-type 1)
- P4HTM (prolyl 4-hydroxylase, transmembrane)
- CLEC16A (C-type lectin domain containing 16A)
- ATG9A (autophagy related 9A)
- IL6ST (interleukin 6 cytokine family signal transducer)
- GPSM3 (G protein signaling modulator 3)
- CCNC (cyclin C)
- CCL25 (C-C motif chemokine ligand 25)
- GABRB3 (gamma-aminobutyric acid type A receptor subunit beta3)
- GNRHR (gonadotropin releasing hormone receptor)
- IFNA2 (interferon alpha 2)
- GLO1 (glyoxalase I)
- ATPAF2 (ATP synthase mitochondrial F1 complex assembly factor 2)
- FBXL12 (F-box and leucine rich repeat protein 12)
- CALM3 (calmodulin 3)
- CREB3L1 (cAMP responsive element binding protein 3 like 1)
- CMAS (cytidine monophosphate N-acetylneuraminic acid synthetase)
- AMDHD2 (amidohydrolase domain containing 2)
- ZBTB35 (zinc finger and BTB domain containing 35)
- DSG2 (desmoglein 2)
- C5 (complement C5)
- ZNF586 (zinc finger protein 586)

Down-regulated or lower (68):
ALG12 HLA-DRA HEG1 RPP38 CNTLN ANK2 MAPKBP1 DRAP1 COL4A5 DUSP4 ACOT7 APMAP MTA1 PTPRC CASP7 KLHL27 CCL4 ATXN2L RFC5 COL18A1 SKP1 LHFPL6 NR2F6 PPP2R5D BCAT2
APOA1 DAAM2 EHMT1 ATRAID GJD2 ZNF274 KCNMA1 BBIP1 EFNA1 IL17RC ADCK2 COL4A3 CCL27 ZNF329 ITCH ABR KDR DNAJB6 ALOX5AP HUNK DAXX IGF2R BEX4 ATP5PO CXCR3
TMEM230 COPS7B SMC4 KIR3DX1 PTPN21 COPB2 BABAM2 ADAR CHEK2 PDLIM1 LINC01565 KRAS ASMT COPS8 CDC14A AAGAB GTPBP4 AAK1
